CACNB3
Homo sapiens, Harmonizome dataset CM4AI KOLF21J CRISPRi Gene Perturbation Atlas

calcium channel, voltage-dependent, beta 3 subunit. This gene encodes a regulatory beta subunit of the voltage-dependent calcium channel. Beta subunits are composed of five domains, which contribute to the regulation of surface expression and gating of calcium channels and may also play a role in the regulation of transcription factors and calcium transport. [provided by RefSeq, Oct 2011] (NCBI Entrez Gene Database, 784)

Set type: gene perturbation
Association: gene-gene perturbation associations by differential expression of gene A following perturbation of gene B
Measurement: gene expression by RNA-seq

Increased expression (204):
TRIM63, NPAP1, WDR87, SCG2, SLC26A4, SCN2B, CELF6, CABP4, ADIPOQ, CD160, LY86, TMPRSS11A, TRIM60, CLDN5, DMP1, PTPRC, IZUMO1, ISM2, RHBDL2, RAET1E, GPR75, PRSS41, PCDHB6, SPINT3, LYNX1,
SP7, RAPSN, SFTPB, TDRD6, EDDM3A, KCNE4, CCDC38, PBOV1, ASB17, PCDHB1, HGD, SSTR1, OSGIN1, TMEM100, KCNJ9, SLC22A13, GFAP, STMN4, CRYGB, ITK, COXFA4L3, YIPF7, FKBP2, MYH4, MYH7,
PKD2L1, TBC1D3L, LMNTD1, GRAP, UGT2B4, PCDHGA9, PLG, SPMAP2L, LRRC8C-DT, H2BK1, CTXND1, IHO1, GARIN5B, CCDC190, TTLL13, ALDOB, ZNF705D, MLANA, TLR9, TLR8, DEPTOR, HOXC4, ULBP3, ANXA10, OR51B6,
OR51B5, MAG, KCNT1, SLC12A3, CNTN6, ABCB11, ASIC3, ASIC5, BLNK, C7, GSC, S100P, NPFF, CCR6, OR52N4, CSTA, DQX1, PIH1D2, CPSF4L, DUOX2, LCN9, BPIFB4, TBC1D10C, RSAD2, WFDC9,
KIF4B, CEACAM16, PLA2G4E, HTR2A, TP53AIP1, NACA2, TMEM132D, GNA14, GOLGA6B, NIPAL4, TPPP3, CD27, ITGA8, EFCC1, MEIS1, IL27, PPP1R27, DRC7, TG, CTXN2, HKDC1, SLC11A1, SH2D4B, CPA2, APOC4,
CLEC18C, ISL1, FBXO47, WDFY3, ACKR2, C5AR2, SOST, SIGLEC5, TEX35, CYP3A43, ZPLD1, RBP4, ANXA1, PRG2, BANF2, SHISA3, SPINT4, NEUROD1, IL33, PNLDC1, TMEM45B, VCAM1, OXT, FAM216B, RGR,
MPL, BMP3, HMX3, MPP4, NUTM2B, RTP4, GPAT2, EPX, DEFB134, RAB7B, ITGA6, CORO1A, SERTAD2, WSCD2, KIAA0319L, MGAM, SLC52A3, KCNA7, P2RY8, TRIM7, IFIT2, VSTM1, ACTL8, BMP1, PABPN1,
ODAD2, SCN11A, RPS27, HMOX2, DOCK1, STIMATE, TRPC4AP, TRPC7, FANCE, BCAN, PKD1L1, VIL1, SAXO5, AARS1, RALGDS, MTFMT, METTL16, TRPT1, CEP57L1, NFE2L3, ZNF668, RP1L1, MRPS21, HES4, GPR39,
PCNX3, AGPAT1, TXNDC9, CDS1

Decreased expression (90):
MMP28 RASA4B OR52A5 VPS9D1 ADIRF MEGF6 ABHD1 EGFLAM LRRC36 KCNH1 IQCC ATG4A AFMID PRODH IRX4 NLRP1 ZNF404 SHBG ASPA GJA9 CAPN9 CER1 ARL13A ARL9 OPRM1
ALPG DEFB131B PEAK3 STRC CXCL13 KCTD21 S100B OR56A3 GCNT1 PP2D1 SPAG7 PLET1 SLC2A9 TMED7 PKLR SMIM38 GABARAPL2 FAM174A B3GNT4 PRSS27 PON3 SCRN1 GAR1 NME3 TPM1
PIGU EIF3F CRABP1 KRT18 PRPF39 TGIF1 SLC24A1 CRCP CRACR2A SEZ6 RPL5 ZNF3 SFT2D2 ISCA2 H2AC4 SBNO2 WASHC1 TESK2 SINHCAF CASKIN2 GBX1 INCA1 NPB FAM13B GPR161
STC2 NEK11 TMX1 TMCC2 CDH7 ID4 NIF3L1 RASL11B FLYWCH2 PGM2 VMA12 CCNL2 U2AF2 FOXH1 CIZ1
